Organism: Homo sapiens
Source: Enrichr library LINCS L1000 Chem Pert Consensus Sigs
Set type: genes differentially expressed after treatment with a drug or compound
Resource: https://maayanlab.cloud/sigcom-lincs/#/Download

Up-regulated or higher (245):
ABHD5, ABHD6, ACAT2, ACE2, ACVR1B, ADAT1, ADM, ADRB2, AK4, AKR1B10, ANXA6, AREG, ARHGAP26, ARHGEF12, ASCL1, ASH2L, ASRGL1, ATG3, ATP10D, ATP5F1C, ATP6V0E1, ATP6V1D, ATP6V1H, B4GALT6, BAMBI,
BBX, BCL2A1, BCL6, C1GALT1C1, CARMIL1, CASP2, CD200, CD44, CDH2, CFAP20, CFDP1, CFI, CFLAR, CHEK1, CLCA2, CLDN10, CLEC11A, CLINT1, COMMD8, COX7A1, COX7B, CPVL, CRIP1, CRK, CSF3R,
CSTA, CXCL12, CXCL6, CXCL8, CYB5A, CYCS, DACT1, DBI, DEFB1, DHRS2, DLK1, DNAJA1, DNTT, DPY19L4, E2F2, EAPP, EIF2S2, EIF2S3, EIF4A1, EIF4EBP1, EIF5, EIF5A, ENC1, ERGIC2, ERLIN2,
F12, FABP7, FDX1, FHL1, FKBP14, FKBP5, G0S2, GABRA2, GADD45B, GALNT6, GAP43, GAS1, GCH1, GINS2, GLUL, GOLGA7, GOLT1B, HAT1, HBB, HNRNPL, HOMER1, HSD11B1, HSDL2, HSP90AA1, HSPA1A,
HSPA8, ICAM3, IDI1, IFNGR1, IFRD2, IGFBP5, IL15, IL6ST, IMPA2, INHBA, IRF2, JPT1, KBTBD11, KCNJ15, KCNJ16, KLF10, KLF2, KLF4, KRT13, KRT23, LAP3, LEPROT, LMO2, LSM1, LYPLA1,
MAFB, MAN1A1, MARCKS, MAT2B, MCL1, ME2, MGAM, MGP, MMP1, MMP3, MNDA, MPHOSPH6, MRPL13, MRPL15, MSMO1, MYLK, MYT1L, NAP1L3, NCOA4, NDFIP1, NDUFB5, NHERF1, NQO1, NREP, NRGN,
NUDT21, NUP85, NUP93, OAT, OAZ1, PCYOX1, PDZK1IP1, PEG3, PGAM1, PI3, PLIN2, PLOD2, PLPBP, PLPP3, PROM1, PSMA2, PSMA6, PTBP3, PTHLH, PTX3, PUS3, RAB11FIP1, RAB5IF, RAB8B, RBM7,
RBP1, RCN1, RELB, RFC5, RGS4, RHCG, RIDA, RMI1, RPA3, RPL26L1, RRAGD, S100A7, S100A8, S100A9, S100P, SCML1, SDHD, SELENOP, SELENOT, SERPINB1, SERPINE2, SGCB, SLC15A2, SLC16A4, SLC1A1,
SLC25A12, SLC35A5, SLC35G2, SMAGP, SMC2, SNX19, SOBP, SPOCK1, SPRR2B, SPRR3, SRPX2, STEAP1, STIMATE, STUB1, STX11, SULF1, TAC1, TF, TFPI, TGIF1, THBS2, THYN1, TLR4, TMEM45A, TMEM70,
TMT1A, TMX1, TNFAIP3, TNFAIP6, TNFAIP8, TNFRSF11B, TPBG, TREM1, TRH, TRIM22, TSPAN5, TUBB6, TXNDC9, UCHL1, UGT2B28, VAMP5, VAV3, VCAN, WNT5A, ZNF706

Down-regulated or lower (246):
A2M, ABCA1, ABCC10, ABCG1, ACTN4, ADARB1, ADCY1, ADGRF5, ADGRG6, ADH1B, ADIRF, AEBP1, AGR2, AGRN, AGTR1, AHNAK2, AKAP9, AKR7A2, ALDH1A1, ALDH5A1, ALOX5, ANOS1, AOC3, AP3D1, APOC1,
APOD, AQP1, AQP3, ARG2, ARHGDIB, ARIH1, ARNT2, ATP8A1, BCAM, BMP4, BRD4, BTBD3, C1QA, C1QB, C3, C4BPA, CAMSAP2, CAPN1, CCDC86, CD14, CD320, CD40, CD55, CD8A, CD9,
CDC16, CDH1, CELSR1, CFB, CHGB, CIT, CKB, CLDN16, CNPY3, COCH, COL21A1, COL4A5, COL9A2, COLEC12, CPB1, CPS1, CSGALNACT1, CSRP1, CST6, CTBP2, CXCL2, CXCL9, CYP21A2, CYP4B1, DAAM2,
DACH1, DCK, DEGS1, DIPK1A, DNAJB2, DNAJC12, DPM3, DVL1, DYNC1H1, EGFL6, EIF1AY, EPB41L3, EPCAM, EPHX2, ERBB3, EXT1, FAM50A, FCGBP, FKBP4, FNBP1, FUT1, GALC, GBP1, GCLC, GDF15,
GGA1, GPER1, GPNMB, HPGD, HPN, HSD17B11, HSPA4, IFI27, IGF2BP3, IGFBP2, IGHMBP2, IKZF1, IL7R, IRAK1, IRS2, ISG15, ITGA3, ITK, JCHAIN, KANK2, KCNS3, KDM5D, KLF5, KLHDC10, KLK2,
KLK3, LEF1, LPCAT1, MAMLD1, MAOA, MAP7, MATN2, MEST, MLPH, MOK, MORC2, MRPS2, MSMB, MUC2, MUC4, MX1, MYH9, MYO1D, NAV2, NAXD, NBPF10, NCK2, NEFH, NEO1, NFATC3,
NOTCH2, NR4A2, NUMA1, NVL, NXN, ORC1, OSR2, OXA1L, PCCB, PDE9A, PEG10, PER3, PIK3CA, PIN1, PLA2G4A, PLA2G7, PLAAT3, PLAT, PLCB3, PLEKHM1, PLXNB2, PLXND1, PMP22, POLR2I, PON3,
PPFIA1, PPL, PPOX, PXN, QPCT, RALGDS, RAMP3, RBM26, REPIN1, RGCC, RNASE1, RPL10, RRBP1, RREB1, RRS1, RUBCN, RXRA, SAMSN1, SCGB1D2, SCUBE2, SEC16A, SEMA3C, SEMA4C, SERPINB9, SERPING1,
SFTPA2, SFTPB, SH3BP4, SHC1, SLC12A7, SLC23A2, SLCO4A1, SMTN, SMYD3, SPEN, SPOCK2, SPP1, SPRED2, SRC, ST3GAL5, ST6GALNAC5, STAB1, STAP2, TACSTD2, TENT4A, TES, TGFBI, TGFBR3, TIMP1, TLN1,
TMC6, TMPRSS3, TPCN1, TPD52, TPPP3, TRAF5, TRIB2, TRIB3, TSPAN15, TSPAN4, TTC39A, TYR, UBR4, UGT2B15, UNC45A, VEGFA, WT1, ZDHHC11, ZNF146, ZNF395, ZNF638

Set: Balapiravir
